Gene list: CPC015 ASC 24H-amg 9810-10.0
Species: Homo sapiens
Database: Enrichr library LINCS L1000 Chem Pert
Set type: genes differentially expressed after treatment with a drug or compound
Resource: https://clue.io/

Up-regulated or higher (31):
AGRN AKAP13 ATP2B2 ATP2C1 ATP6V0A1 CD24 CYBB DDX31 EXT1 GMDS GYG2 HUS1 ID4 IDH2 IFT74 ING1 KAZALD1 MEAK7 NQO2 NR2E3 NRSN2 NRXN2 PAH PLXDC1 PLXNA1
PRR14 QPCT SRC SYNRG TFCP2 UCP3

Down-regulated or lower (29):
- ABHD5 (abhydrolase domain containing 5, lysophosphatidic acid acyltransferase)
- ADCY2 (adenylate cyclase 2)
- APEH (acylaminoacyl-peptide hydrolase)
- ATF4 (activating transcription factor 4)
- ATXN7L1 (ataxin 7 like 1)
- BBX (BBX high mobility group box domain containing)
- BOP1 (BOP1 ribosomal biogenesis factor)
- C11orf71 (chromosome 11 open reading frame 71)
- C6orf62 (chromosome 6 open reading frame 62)
- CAPRIN1 (cell cycle associated protein 1)
- CCDC59 (coiled-coil domain containing 59)
- CYB5B (cytochrome b5 type B)
- DNAH3 (dynein axonemal heavy chain 3)
- DPYD (dihydropyrimidine dehydrogenase)
- FBXO9 (F-box protein 9)
- GHR (growth hormone receptor)
- GNAT1 (G protein subunit alpha transducin 1)
- HTR3A (5-hydroxytryptamine receptor 3A)
- IFNA2 (interferon alpha 2)
- LPAR2 (lysophosphatidic acid receptor 2)
- NTRK2 (neurotrophic receptor tyrosine kinase 2)
- POU5F1P4 (POU class 5 homeobox 1 pseudogene 4)
- PPP1R17 (protein phosphatase 1 regulatory subunit 17)
- PRCP (prolylcarboxypeptidase)
- PSMA7 (proteasome 20S subunit alpha 7)
- SIRT3 (sirtuin 3)
- UTP14A (UTP14A small subunit processome component)
- ZBTB3 (zinc finger and BTB domain containing 3)
- ZC3H7B (zinc finger CCCH-type containing 7B)
